Experiment: MYBL1 KO MOUSE GSE28025 CREEDSID GENE 377 DOWN
Species: Mus musculus (genes given as human orthologs)
Database: ChEA3 benchmark signatures
Content: genes that go down after a single transcription factor is knocked out, knocked down or overexpressed (GEO study)

Genes (317):
ABHD14A ACOT7 ACTG1 ACTR6 ACYP1 ADAD1 ADAM2 ADAM32 ADAM3A ADAM5 AGBL5 AMMECR1L ARID2 ARL3 ARL6 ASRGL1 ATP6V1D ATP6V1G1 ATR ATXN7L3B B3GALNT1 BAZ1A BBOF1 BCAP29 BSCL2
BTAF1 CALM1 CALM2 CAPZA1 CATSPERZ CCDC136 CCDC158 CCDC181 CCDC38 CCDC39 CCDC89 CCNH CCNYL1 CCP110 CCT4 CCT5 CCT6A CCT6B CDC20 CDC42EP3 CENPP CENPV CEP70 CERS3 CETN1
CETN3 CFAP36 CFAP97 CHCHD6 CHD1L CHMP2B CHRAC1 CHST1 CIAO2A CKLF CKS2 CLGN COX5A COX6B2 COX6C COX7A2 COX7B2 COX8C CRISP2 CRY1 CRYBG3 CSNK2B CWC15 DDT DDX25
DDX39A DDX4 DDX43 DENND10 DIABLO DIS3L DKKL1 DLAT DNAH8 DNAJB1 DNAJC15 DONSON DPY19L2 DYNC1I2 DYNLRB2 DYNLT2B EFCAB7 EFHC1 EFHD1 EFHD2 EID3 EIF1 EIF1B EIF3E EIF4A2
EIF5 EMC2 EZH2 FABP9 FAM216A FAM229B FBP1 FIGNL1 FNTA FYTTD1 GK2 GKAP1 GLIPR1L2 GLT8D1 GPR160 GRAMD1C GSDME GSTM5 GTF2A1L GTF2A2 GTSF1 H2AZ1 H3-3B HACD1 HAGH
HASPIN HAUS1 HDGFL1 HNRNPLL HNRNPU HORMAD1 HSF5 HSP90AA1 HSPA2 HSPB9 ID4 IFT122 IFT140 IFT74 IK IRAK1BP1 IRF4 KDM3A KHDRBS3 KIZ KPNA2 LANCL2 LARP7 LDHA LDHAL6B
LDHC LIMD2 LRRC34 LRRC63 LRWD1 LYAR LYPD4 MAD2L2 MAEL MARCHF11 MATR3 MDC1 MDH1B MEIG1 MFF MLF1 MNS1 MORF4L1 MORN2 MORN5 MPC2 MREG MRPL24 MRPL39 MTMR6
NAE1 NDUFAF3 NDUFB5 NDUFC1 NDUFV2 NOL8 NOP10 NPHP1 NUDT4 NUP205 NUP88 NXT1 PABPC1 PAM16 PBK PCNA PDCD5 PDCL2 PDE3B PDHA2 PDHB PEBP1 PEX13 PFN2 PGAM2
PGP PHF10 PHF7 PHKG2 PIWIL1 PIWIL2 PKIG PLAAT5 PLD6 PMPCB POLR1HASP POM121L2 PPIA PPID PPP1CC PPP1R36 PPP3R2 PPTC7 PRPS1L1 PSIP1 PSMA3 PSMA8 PSMC2 PSMC3 PSMC3IP
PTBP2 PTPN20 PTTG1 RAN RANBP9 RANGRF RBAKDN RBM46 RDH11 REXO2 RIMBP3 RNLS ROPN1L RP9 RPA1 RPL39L RSPH1 SAP30 SAV1 SEC23A SELENOW SEPHS2 SERF1A SETX SF3B1
SH3GL3 SH3GLB1 SHCBP1L SLC25A31 SLC25A39 SLC2A3 SMC4 SMIM13 SMIM8 SNRPE SORD SPA17 SPAG6 SPATA1 SPATA33 SPATA4 SPCS1 SPESP1 SPINK2 SPRTN SRP14 SRP19 SRP9 SRSF3 SSH2
STARD6 STK31 STK33 STMN1 STT3B SUCLA2 SWI5 SYCE1 SYCE3 SYCP1 SYCP2 SYCP3 TAF9 TBPL1 TCFL5 TCP1 TDRD9 TEX12 TEX30 THOC7 TMA7 TMSB10 TRIM27 TRIM37 TSACC
TTC29 TXNRD3 UBE2T UBE2U UCHL3 UPF3A UQCRB UQCRC2 USP1 USP2 VDAC2 YBX1 YBX2 YBX3 ZC3H14 ZFAND4 ZMYND10
